Organism: Homo sapiens
Source: Enrichr library LINCS L1000 Chem Pert
Set type: genes differentially expressed after treatment with a drug or compound
Resource: https://clue.io/

Up-regulated or higher (42):
AKR1C3, AKT3, ANKRD12, APMAP, ARFGAP1, BNC2, CALHM2, CASKIN2, CD4, CD55, CD6, CLN3, CYSLTR2, DCAF11, DHX9, DPF2, DR1, DYNC1LI2, EHD2, ELK4, EP300, ERAP1, FAM135A, HUS1, IFT81,
IL17RC, ITCH, JMJD7, LAMB4, MTMR8, NOLC1, NOTCH1, OPRM1, PARM1, PGGHG, RREB1, SLC26A1, TADA3, TDRD3, TLR5, TMT1A, TRPM3

Down-regulated or lower (37):
- MVB12B (multivesicular body subunit 12B)
- ZNF862 (zinc finger protein 862)
- APLNR (apelin receptor)
- NFIB (nuclear factor I B)
- CIB2 (calcium and integrin binding family member 2)
- NRIP1 (nuclear receptor interacting protein 1)
- ABHD2 (abhydrolase domain containing 2, acylglycerol lipase)
- ATF7IP (activating transcription factor 7 interacting protein)
- ACSBG1 (acyl-CoA synthetase bubblegum family member 1)
- APLP1 (amyloid beta precursor like protein 1)
- CDC40 (cell division cycle 40)
- NUDT21 (nudix hydrolase 21)
- ZNF83 (zinc finger protein 83)
- ATP5PO (ATP synthase peripheral stalk subunit OSCP)
- DICER1 (dicer 1, ribonuclease III)
- LOC1720
- AHNAK (AHNAK nucleoprotein)
- GAR1 (GAR1 ribonucleoprotein)
- C6orf47 (chromosome 6 open reading frame 47)
- CD8B (CD8 subunit beta)
- GUCY1B1 (guanylate cyclase 1 soluble subunit beta 1)
- PUM2 (pumilio RNA binding family member 2)
- ZNF91 (zinc finger protein 91)
- DUSP1 (dual specificity phosphatase 1)
- BPESC1 (blepharophimosis, epicanthus inversus and ptosis candidate 1)
- DNAAF2 (dynein axonemal assembly factor 2)
- ZNF821 (zinc finger protein 821)
- RMC1 (regulator of MON1-CCZ1)
- CASP1 (caspase 1)
- ATRX (ATRX chromatin remodeler)
- SEC22B (SEC22 homolog B, vesicle trafficking protein)
- RUNX1 (RUNX family transcription factor 1)
- AGL (amylo-alpha-1,6-glucosidase and 4-alpha-glucanotransferase)
- CYP2A7 (cytochrome P450 family 2 subfamily A member 7)
- GDI2 (GDP dissociation inhibitor 2)
- ARFRP1 (ARF related protein 1)
- LCK (LCK proto-oncogene, Src family tyrosine kinase)

Gene list: CPC005 A375 24H-prozac-10.0
